Organism: Homo sapiens
Source: Harmonizome dataset DeepCoverMOA Drug Mechanisms of Action
Set type: drug perturbation
Association: gene-small molecule associations by differential expression of gene following small molecule perturbation
Measurement: protein expression by mass spectrometry

High expression (98):
ARL13B, TTLL4, RTL8C, CYP24A1, TINAGL1, ELF3, MYT1, MYPOP, SCD, TACSTD2, DBI, DHRS3, PSAP, MKNK1, EHF, EPB41L1, PKHD1, AZGP1, KLK6, PTMA, GTF2IRD1, ANAPC11, SASH1, MPND, VAMP4,
CNTROB, GNPAT, PIP, PCDH1, POMP, HPCAL4, MZT2A, CHCHD4, BAG4, LPCAT3, CPNE5, SEC14L1, ABRACL, COMMD7, GDF15, APOBEC3B, GCSH, TPM1, PTMS, HSPG2, BLOC1S3, C18orf32, WNT10B, TPM3, ACSL3,
FXN, FBXO44, FGD6, TAB3, SRI, PFDN5, BID, CUTA, CEP128, VSIR, VCAN, PFDN1, PFDN4, RTRAF, TNNC2, STARD10, IPPK, S100A14, LANCL3, RAPGEF5, ZNF92, FDX1, ATMIN, TPM4, PTRHD1,
TIMM13, COMMD8, ADIRF, ROGDI, CTSB, PFKFB4, CRLF1, COQ4, DYNLT1, ZNF724, CLSTN1, C14orf93, ESAM, GTF2A1, RALGPS2, AREL1, TIAM1, ALDH1A2, DCTPP1, ARHGEF39, BDP1, MXRA7, ABCA7

Low expression (100):
HLA-F, C5orf34, ATP6V0A1, HNRNPU, TMEM222, APOLTP, PIAS3, ZBTB44, MIPOL1, F2RL1, NFIX, NPHP3, SERF2, TMBIM6, UQCRFS1, ARAP2, ACIN1, EIF2B4, PIGQ, CTTNBP2, PRELID3B, AKTIP, ALKBH5, SEPTIN5, GKAP1,
RIOK3, RPL36A, GLCCI1, IGFBP5, SLC35A1, CCAR2, XRCC2, MSL3B, MED18, POLR1D, UQCR10, LRP6, SLC12A4, TCP11L1, TIMM23, ZNF600, ZBTB48, RINL, EPS8L1, PSD3, FGFR4, HMGA2, SDCCAG8, PHF21A, AKAP6,
RMND5B, MSH5, NPRL2, RNF41, STEAP1, H1-5, RPS27A, PIK3CD, HSPA1L, RPL35, RPL8, SUB1, TMA16, NUCKS1, MTHFD2, HDAC4, TRIM7, MOCS2, WDFY2, GTF3A, FUS, NR2F2, EIF2S2, FAM8A1, MFAP3L,
DRC4, CHCHD2P9, MCL1, CRIPT, FYRD1, ZNF587, PCGF3, H1-4, PGGHG, MYO15A, ACP1, HNRNPL, DDX60, CAPZB, AVEN, KRAS, ACTG1, GAS6, H1-2, PEX5, MGAT4B, MMADHC, RP9, TRIM36, ERGIC3

Gene list: NSC735380
Link: https://pubchem.ncbi.nlm.nih.gov/compound/24205402
